Organism: Homo sapiens
Source: Harmonizome dataset Tahoe Therapeutics Tahoe 100M Perturbation Atlas
Set type: drug perturbation
Association: gene-drug perturbation associations by differential expression of gene following drug perturbation
Measurement: gene expression by RNA-seq

Increased expression (100):
KRT18, KRT8, MGAT5, PLEC, SEMA3B, SLC2A1, ESYT2, RPS6, SRRM2, NDRG1, EIF1, AGAP1, LUC7L3, HLA-A, PRELID2, TMSB4X, HSPA8, RPS21, RPS3, TPT1, PGK1, ZNRF3, EPB41L1, ANKRD11, PTMA,
SETD5, USP3, NACA, SDK1, ARHGAP32, MSI2, RPL35A, PPP1R15A, PTPRJ, ANXA11, GPRC5A, THOC2, MYH9, AFDN, CEMIP, RNF43, DEK, PTPN12, TEAD1, RNF149, LENG8, LMTK2, CLIP2, STT3B, B4GALT5,
RPL7A, PRRC2C, UBE2E1, HNRNPA3, VOPP1, WSB1, CXXC5, HOXB6, EEF1A1, DNM2, RPL11, HOXA3, ZMYND8, MYH14, RPL37, RICTOR, PRPF38B, ADM, RREB1, ATP1A4, STC2, RPS12, RPL37A, HOXB3, RAB6A,
VEGFA, PLEKHA7, PRELID3B, OXR1, FRMD5, NFIA, AKAP13, YEATS2, MACC1, NR6A1, KIAA1671, GARS1, TCERG1, NCOR2, NUMA1, RPLP2, DIDO1, SLCO4A1, HLA-B, BACE2, PFKFB3, RPL13A, TRIO, FLNA, ATP9A

Decreased expression (100):
- UBC (ubiquitin C)
- NCEH1 (neutral cholesterol ester hydrolase 1)
- HSPA5 (heat shock protein family A (Hsp70) member 5)
- GAPDH (glyceraldehyde-3-phosphate dehydrogenase)
- ARL6IP1 (ARL6 interacting reticulophagy regulator 1)
- DCBLD2 (discoidin, CUB and LCCL domain containing 2)
- HSP90B1 (heat shock protein 90 beta family member 1)
- FTH1 (ferritin heavy chain 1)
- NFAT5 (nuclear factor of activated T cells 5)
- IFRD1 (interferon related developmental regulator 1)
- ANXA2 (annexin A2)
- SMURF2 (SMAD specific E3 ubiquitin protein ligase 2)
- CANX (calnexin)
- VCL (vinculin)
- PABPC1 (poly(A) binding protein cytoplasmic 1)
- MYO1E (myosin IE)
- EGR1 (early growth response 1)
- GOLGB1 (golgin B1)
- ABTB2 (ankyrin repeat and BTB domain containing 2)
- RAB7A (RAB7A, member RAS oncogene family)
- RPS27A (ribosomal protein S27a)
- ANKHD1 (ankyrin repeat and KH domain containing 1)
- ZSWIM6 (zinc finger SWIM-type containing 6)
- ARIH1 (ariadne RBR E3 ubiquitin protein ligase 1)
- LDHA (lactate dehydrogenase A)
- SLC12A2 (solute carrier family 12 member 2)
- RYBP (RING1 and YY1 binding protein)
- STAT1 (signal transducer and activator of transcription 1)
- SLC20A2 (solute carrier family 20 member 2)
- SPDYA (speedy/RINGO cell cycle regulator family member A)
- GNAS (GNAS complex locus)
- XRCC5 (X-ray repair cross complementing 5)
- TMSB10 (thymosin beta 10)
- CEMIP2 (cell migration inducing hyaluronidase 2)
- STAU1 (staufen double-stranded RNA binding protein 1)
- CSNK1A1 (casein kinase 1 alpha 1)
- RALY (RALY heterogeneous nuclear ribonucleoprotein)
- HSP90AB1 (heat shock protein 90 alpha family class B member 1)
- RAD21 (RAD21 cohesin complex component)
- IER3 (immediate early response 3)
- TMEM123 (transmembrane protein 123)
- LRPPRC (leucine rich pentatricopeptide repeat containing)
- IFIH1 (interferon induced with helicase C domain 1)
- CALM2 (calmodulin 2)
- TGFA (transforming growth factor alpha)
- FTL (ferritin light chain)
- ZNFX1 (zinc finger NFX1-type containing 1)
- IPO7 (importin 7)
- RHEB (Ras homolog, mTORC1 binding)
- PCSK5 (proprotein convertase subtilisin/kexin type 5)
- KCNH8 (potassium voltage-gated channel subfamily H member 8)
- SLC38A1 (solute carrier family 38 member 1)
- EPS8 (EGFR pathway substrate 8, signaling adaptor)
- UBAP2 (ubiquitin associated protein 2)
- MALT1 (MALT1 paracaspase)
- ECT2 (epithelial cell transforming 2)
- ZNF207 (zinc finger protein 207)
- RIGI (RNA sensor RIG-I)
- JUN (Jun proto-oncogene, AP-1 transcription factor subunit)
- INTS6 (integrator complex subunit 6)
- FBXO11 (F-box protein 11)
- CALU (calumenin)
- BZW2 (basic leucine zipper and W2 domains 2)
- SETX (senataxin)
- COPB2 (coat protein complex I subunit beta 2)
- TNFRSF21 (TNF receptor superfamily member 21)
- POTEF (POTE ankyrin domain family member F)
- APLP2 (amyloid beta precursor like protein 2)
- TAX1BP1 (Tax1 binding protein 1)
- PCBP2 (poly(rC) binding protein 2)
- PERP (p53 apoptosis effector related to PMP22)
- PTPRK (protein tyrosine phosphatase receptor type K)
- RAB1A (RAB1A, member RAS oncogene family)
- OXSR1 (oxidative stress responsive kinase 1)
- WWC1 (WW and C2 domain containing 1)
- PLSCR1 (phospholipid scramblase 1)
- TASOR2 (transcription activation suppressor family member 2)
- ZC3HAV1 (zinc finger CCCH-type containing, antiviral 1)
- AHNAK (AHNAK nucleoprotein)
- TJP1 (tight junction protein 1)
- EIF2AK2 (eukaryotic translation initiation factor 2 alpha kinase 2)
- EIF4A2 (eukaryotic translation initiation factor 4A2)
- HMGB2 (high mobility group box 2)
- UBE2D1 (ubiquitin conjugating enzyme E2 D1)
- HDAC9 (histone deacetylase 9)
- DDX5 (DEAD-box helicase 5)
- SP100 (SP100 nuclear body protein)
- RCOR1 (REST corepressor 1)
- VMP1 (vacuole membrane protein 1)
- PDIA4 (protein disulfide isomerase family A member 4)
- BRAF (B-Raf proto-oncogene, serine/threonine kinase)
- PDIA3 (protein disulfide isomerase family A member 3)
- PARP14 (poly(ADP-ribose) polymerase family member 14)
- PPDPF (pancreatic progenitor cell differentiation and proliferation factor)
- SLC2A3 (solute carrier family 2 member 3)
- ZNF217 (zinc finger protein 217)
- ATAD2 (ATPase family AAA domain containing 2)
- ENO1 (enolase 1)
- CCND1 (cyclin D1)
- CBL (Cbl proto-oncogene)

Gene set: Irinotecan (hydrochloride)_SW1417
Irinotecan (hydrochloride) perturbation in SW1417 cell line (Tahoe Therapeutics)
